Organism: Mus musculus
Source: Enrichr library HDSigDB Mouse 2021
Set type: gene signatures collected for Huntington's disease research
Resource: https://www.hdinhd.org/

Genes (24):
- Sppl3 (signal peptide peptidase 3)
- Ift22 (intraflagellar transport 22)
- Pappa (pregnancy-associated plasma protein A)
- Arrdc3 (arrestin domain containing 3)
- Sulf1 (sulfatase 1)
- Postn (periostin, osteoblast specific factor)
- Psd3 (pleckstrin and Sec7 domain containing 3)
- Nphp1 (nephronophthisis 1 (juvenile) homolog (human))
- Lmcd1 (LIM and cysteine-rich domains 1)
- Nnmt (nicotinamide N-methyltransferase)
- Galnt15 (polypeptide N-acetylgalactosaminyltransferase 15)
- Gpcpd1 (glycerophosphocholine phosphodiesterase 1)
- Dpp4 (dipeptidylpeptidase 4)
- Fip1l1 (factor interacting with PAPOLA and CPSF1)
- Odc1 (ornithine decarboxylase, structural 1)
- Hmox1 (heme oxygenase 1)
- Gdf15 (growth differentiation factor 15)
- Dpcd (deleted in primary ciliary dyskinesia)
- Pbx1 (pre B cell leukemia homeobox 1)
- Bbs5 (Bardet-Biedl syndrome 5)
- Ctbs (chitobiase)
- Actc1 (actin, alpha, cardiac muscle 1)
- Klhl41 (kelch-like 41)
- Lztfl1 (leucine zipper transcription factor-like 1)

Gene set: Genes Up-Regulated In HD Fibroblasts Treated With ZFP-33074 Vs Control GSE127820
Study: GSE127820
